Organism: Homo sapiens
Source: Enrichr library LINCS L1000 Chem Pert Consensus Sigs
Set type: genes differentially expressed after treatment with a drug or compound
Resource: https://maayanlab.cloud/sigcom-lincs/#/Download

Up-regulated or higher (235):
PBX3, TFF3, TFF1, LSS, ADA2, ANXA4, WWC3, HMGCL, SULT1C2, TRIM22, APOD, ZNF423, TRIOBP, NNMT, TBC1D8, MLPH, NEBL, TIMP1, GRB14, NUPR1, FDPS, CDC25B, TSC22D1, XPC, GRHPR,
PFKM, WDR6, PAPSS2, DNAJC12, FBXO21, PAN2, GPRC5A, WDR45, SQSTM1, SYT1, WDR19, MAN2C1, GAS6, IGF1R, SLC38A1, SCNN1A, RNASE6, NMRK1, IRS1, SCUBE2, OGT, ARG2, TRIM8, ADI1, GALC,
RPS27L, CHGB, PLAAT3, MYO1D, FBP1, PCCA, PDCD4, DPY19L4, SPG11, C2CD5, PLCB4, SLC19A2, GREB1, CUTA, DST, CTH, ACOT13, TMEM131, GPR137B, ERLIN2, TMEM135, GPX2, HNMT, FGFR2, LIPG,
ST6GAL1, ZNF185, CDK5RAP3, NAV3, SCD, PRUNE2, ITPK1, AMIGO2, FAM50A, TMT1A, RIDA, MYO6, DHCR24, LDOC1, BTG1, LXN, ATP2A3, THSD7A, NBEA, AOC1, PGLS, CIRBP, MAGED1, GSE1, CTSL,
RMDN1, KLHDC2, HSD17B4, LMO3, ARMCX2, RIN2, CTSA, ADCY9, LEFTY1, TPCN1, TOX3, GREM1, NR2C1, GDF15, ZNF33B, CNPY3, TACC2, ZMAT3, COL4A5, CFB, CD55, SLC7A7, BASP1, NCOA3, RALGAPA1,
USP9X, STUB1, CCNG2, UPF3A, DDB2, PIR, SLC24A3, IRS2, DDIT4, FLRT3, VPS13C, KMT5B, NIT1, MDM2, PTEN, ATP6V1C1, ADIRF, BTG2, ASCC3, ASS1, CDH17, APPBP2, OSBPL3, PUDP, ZFPM2,
EPS8, DDAH1, SLC30A1, MYOF, CHN2, CST1, TPP1, GSTZ1, CLGN, CYP4B1, ARMCX1, PANK3, INSR, ABCC10, KCNK3, ADCY1, CDC16, SESN1, QPRT, BEX1, NPTX2, MSMO1, FAS, VPS28, NRIP1,
TST, PPP1R7, LRP8, NXN, CACNA2D2, AKR1C3, BAZ2B, SHTN1, LAMB1, BEX4, NBR1, PHYH, UCP2, TOB1, SORL1, NAV2, CCNG1, MAGED2, GCC2, ZBTB18, ZDHHC4, TBL1X, NEFH, PTP4A3, FDFT1,
ORAI3, FADS1, CDKN1A, WASL, PIK3IP1, GSTM3, ACO2, NEU1, CXCL9, DNASE1L1, LGALS4, SGK1, TM7SF2, ST18, TTC39A, SLC25A6, FOXF1, TNFRSF10B, SIL1, PTGIS, SC5D, TBC1D9, SLC35E2B, MID1, CYFIP2,
ACSL1, FTH1, NRCAM, ABAT, YPEL5, KCNN3, BRD8, SQLE, INSIG1, ZCCHC14

Down-regulated or lower (246):
ABCB1, ABCG2, ACTN4, ADAMTS5, ADCY7, ADM, AK4, AKAP12, ALDH1A1, AMD1, ANP32E, AQP3, AQP4, ARHGDIB, ARPC5L, ASF1B, B4GALT5, BAALC, BATF3, BCL3, BIRC5, BMP2, C1R, CALML5, CALR,
CASP7, CAVIN1, CD34, CD59, CD69, CD74, CDC25A, CDC42, CDC45, CDC6, CDH2, CHEK1, CHORDC1, CLDN8, CLEC2B, CLTB, CNN3, COL15A1, COL3A1, COL6A2, COL6A3, COXFA4L2, CSRP2, CST7, CSTA,
CXCL12, CXCL14, CXCL2, CXCL3, CXCL5, CXCL8, CYP1B1, DCK, DIO2, DKK1, DNAJB1, DNAJC9, DONSON, DTL, DUSP2, E2F2, EFNB2, EGR2, EIF5A, EMP1, ENO1, EREG, F2R, F2RL1, F3,
FABP5, FABP7, FAM3C, FEN1, FGFR3, FHL1, FLNA, GABRP, GBP1, GINS3, GLS, GLTP, GNAI1, GNLY, GPR171, GYPC, GZMB, HBB, HLA-DQA1, HLA-DRA, HLA-DRB1, HOPX, HS3ST1, HSP90AA1, HSPA2,
HSPA6, HSPB1, ID1, ID3, ID4, IFRD2, IGF2BP3, IKBKE, IKZF1, IL2RG, ITGAE, JMJD6, JUN, KLF2, KLF6, KRT10, KRT14, KRT16, KRT17, KRT19, KRT5, KRT6A, KRT6B, LMNB1, LMO4,
LOX, LPAR1, LTF, LY6D, LYPD3, LYVE1, LYZ, MAGOH, MCM10, MCM2, MCM4, MCM5, MCM6, MEX3D, MMP7, MMP9, MSX1, MT1E, MXRA7, MYBL1, MYBL2, NDC1, NETO2, NFATC3, NIP7,
NLRP2, NOTCH3, NPR3, NR2F1, NRGN, NRN1, NT5DC2, OLFML2A, ORC6, P2RY14, PADI2, PAICS, PARP2, PCOLCE2, PDE4B, PDLIM2, PEA15, PGAM1, PI3, PKP1, PLAUR, PLIN3, PLOD2, POLE2, POLE3,
POSTN, PPID, PPP1R15A, PPP3CC, PRF1, PRIM1, PRKD3, PRMT1, RAB27A, RAD23B, RAD51, RAD51AP1, RANBP1, RASGRP1, RASSF1, RCAN1, RFC2, RHOC, RPS5, RRS1, S100A2, S100A7, SELENOW, SERPINB2, SERPINB5,
SF3B4, SHCBP1, SLBP, SLC16A1, SLC2A4RG, SLC2A5, SLC4A4, SMAGP, SMC2, SNAI2, SNRPB, SPARC, SPARCL1, SPRR1B, SRC, SSBP2, SUMO3, SUV39H1, TACSTD2, TAGLN, TAGLN2, TCEAL9, TCF4, TF, TGFB1,
TIPIN, TK1, TMED9, TMEM109, TMEM158, TMEM45A, TNC, TNFAIP6, TNFSF10, TPM4, TRIP10, TUBA4A, TUBB2A, U2AF1, UBE2E3, UBE2M, UBE2S, UNG, USP1, YWHAH, ZNF365

Gene list: GSK-1070916
